# TUL XXI035

Organism: Homo sapiens
Source: Enrichr library LINCS L1000 Chem Pert Consensus Sigs
Set type: genes differentially expressed after treatment with a drug or compound
Resource: https://maayanlab.cloud/sigcom-lincs/#/Download

Up-regulated or higher (248):
ABAT, ABLIM3, ACKR3, AGT, AKR1B10, AKR1C3, ALDH18A1, ALDH1A1, ALOX5AP, ANPEP, ANXA10, ANXA6, APOA2, APOB, ARHGEF40, ARMC8, ATP6V1D, ATP8B4, ATP9A, BEX1, C2CD5, CAB39, CCL4, CD34, CDA,
CEACAM6, CELF2, CHD1L, CHMP2A, CLC, CLDN10, CLTB, COBL, COL15A1, COL9A3, COPB2, COX7A2, CPA3, CRABP1, CRCT1, CREG1, CRISP3, CSDE1, CTSC, CTSG, CXCL1, CXCL8, CXCR2, CYP2C9, CYP4F3,
DAPK1, DCTD, DDX3Y, DEFB1, DHRS9, DNMBP, DST, DUSP3, DYNC1H1, DYNLL1, EHBP1, EIF1AY, ELF1, ENTPD1, ERLIN1, F2RL1, FADD, FCGR3B, FGA, FGB, FGL1, FOXD1, FXYD1, FXYD3, GAB2,
GALC, GALNT12, GALNT3, GAS7, GATM, GBP2, GCA, GOLGA8H, GOLM1, GPX2, GRIA2, HAL, HBEGF, HHEX, HLA-DRB1, HOMER3, HP, HSD17B2, HTATIP2, ICMT, IFI27, IFI44L, IFIT1, IL1R2, IL33R,
IMPA2, ITPRID2, JARID2, KAZN, KDM5D, KLC1, KLF6, KLK6, KLK7, KRT16, KRT6B, LAMC1, LAMP1, LASP1, LCP1, LCP2, LTBP1, LYST, MAP4K4, MAPK6, MAPRE1, MAST4, MCOLN1, MCTP1, ME2,
MFAP2, MFAP4, MFAP5, MGAM, MGLL, MNDA, MS4A3, MSRB1, MSX1, MTA1, MUC5AC, MUC5B, MYB, MYCN, NCK1, NFE2, NINJ2, NOLC1, NOP56, NOTCH1, OAS1, OLFML2B, OLFML3, ORM1, PARP1,
PDIA3, PDIA5, PDS5A, PDZK1, PDZK1IP1, PER3, PFKP, PGAM1, PI3, PLAC8, PLEKHB1, PLOD2, PLSCR4, PNISR, PPIC, PPP2R2A, PRDX4, PRKCB, PROCR, PROM1, PRSS3, PSMA7, PSMB3, PSMD10, PTPN12,
PTPRN2, PTTG1IP, PXMP2, QSOX1, RAC2, RALB, RBP1, RET, RFX5, RGS1, RPS26, RPS4Y1, RRBP1, RTN3, S100A12, S100A7, S100A9, S100B, S100P, SEC61A1, SELENOP, SEMA4D, SERPINA1, SERPINA3, SERPINB2,
SERPINB3, SERPINB4, SERPING1, SETD3, SF3B1, SLC36A1, SLC43A1, SLC46A3, SLC6A14, SLPI, SLURP1, SNX5, SPATS2L, SPINK1, SPRR1A, SPRR1B, SPRR2B, SPRR3, SQOR, SRPX, SRSF5, SSR4, STAB1, STAU1, TALDO1,
TCERG1, TCN1, TERF2IP, TESC, TF, TFF1, TFF3, TFG, THBD, TIPARP, TM4SF4, TOP1, TPPP3, TSLIG3A, TSPAN8, TUBB2A, TXN, TYRP1, U2AF1, UBE2A, UBR4, UCK2, VNN1

Down-regulated or lower (247):
SLC38A1, TNS3, IL7R, SRPK2, COCH, ROBO1, PYROXD1, MSMB, SHC1, AUTS2, EMP2, DCK, NIPSNAP2, G3BP1, CPM, PCSK1, MT1F, SORBS2, GMNN, NID2, EIF2S3, ERBB4, CIAO3, TSPAN31, SDC4,
GNG11, MAPK1IP1L, RAI14, LAMP3, ACSL3, ANOS1, BASP1, MAD2L1, EFHD1, AMIGO2, PEA15, NINJ1, ENC1, NKX3-1, SOD2, PRPF4, HMGB2, GTPBP8, POLR2J, NUSAP1, NDNF, KLK2, MAOB, CDK6, IPO13,
ZNF12, TERF1, AKR1B1, RGS13, DLD, G0S2, SC5D, RACGAP1, DNAJB1, GREM1, LUM, SGCE, PDE4B, TRAM1, SGK1, ARL4A, NR4A2, GNPTAB, TFAP2C, ARHGAP29, CCL19, CRYBG1, CYP51A1, PBK, CLDN8,
MYBL1, ATP2B1, PEG10, TSPAN13, HSD11B2, PTGES, NDUFA5, SCNN1A, KRAS, CKB, NUAK1, PTGDS, CTH, ADORA2B, CD52, AZIN1, TMSB15A, NBL1, CNN3, KLK3, CYP27B1, HOXC10, TBC1D9, TES, CEMIP,
HSPA4, MET, CD9, CREM, NUDT15, SLC25A1, GPRC5B, ATF1, AQP3, OLFM4, TRPS1, CAST, TIMP1, RRAS2, SEMA3C, EBNA1BP2, THAP10, TBX3, UBE2B, KLHL24, RAD21, MEIS2, WASL, WFDC1, NMU,
ZFPM2, CD40, NEK2, PLEKHF2, DCLK1, POLR2K, NECTIN3, BCAT1, TGM2, TSPAN12, ADI1, ARF3, TSNAX, TIGAR, C7, RAD51AP1, MT1X, GPNMB, ZNF277, TMEM50B, CSRP2, CAV2, ZNF331, CANT1, HMGN4,
OSBPL10, HOXA10, REEP5, ATP6V1C1, MAGEA3, PDE2A, PARM1, PLPP2, USP1, SOCS2, RAD1, ARHGEF3, CYCS, DEPTOR, NBEA, DNM1L, CHAC1, ZNF124, OPN3, TMEM243, RNF139, KRT15, SLC25A4, GPRC5A, BTG3,
ADGRF5, LEF1, TMEM106B, WFDC2, PAPSS2, EDIL3, MRPL13, NVL, CCN3, TSPYL5, GOLPH3, ASPM, CCN2, P3H2, EIF5A, SPRED2, INSIG1, NCK2, BET1, EFEMP1, PTK2, NEDD9, DPP4, GULP1, POLR2J2,
ZFAND1, ABCC3, TNFRSF11B, PIK3R1, CRYM, TRIM2, CCNB2, CSGALNACT1, NR4A1, ASNS, PCLO, IGLL1, ST6GALNAC5, TRAPPC2, VTCN1, IL18, GJA1, TFPI2, CASD1, COMP, SLC31A1, CHMP4A, KRT14, OXCT1, KRT19,
SMC1A, BCAM, CPB1, SCN3A, VEGFA, PDP1, MDM2, DIPK1A, TPD52, BLNK, LRRN3, CLIC5, GSPT2, PIK3CA, TOP2A, RIN2, MLF2, TLE5, USP22, CSTA, GOLT1B, OSBPL8
